# Topology degs ppi network important, PMC6533882 (Table1)

Organism: Homo sapiens
Source: Enrichr library Table Mining of CRISPR Studies
Set type: hits from tables of published CRISPR screens

Genes (10):
- AURKB (aurora kinase B)
- CCNA2 (cyclin A2)
- CCNB1 (cyclin B1)
- CDC6 (cell division cycle 6)
- CENPA (centromere protein A)
- IL6 (interleukin 6)
- INS (insulin)
- PLK1 (polo like kinase 1)
- RAD51 (RAD51 recombinase)
- TOP2A (DNA topoisomerase II alpha)

Study: PMC6533882
